Gene set: NR1H4
Species: Homo sapiens
Database: Harmonizome dataset CM4AI KOLF21J CRISPRi Gene Perturbation Atlas
Description: nuclear receptor subfamily 1, group H, member 4. This gene encodes a ligand-activated transcription factor, which shares structural features in common with nuclear hormone receptor family, such as a DNA-binding domain that targets the receptor to specific DNA sequences, and a ligand-binding domain, which interacts directly with the ligand and contains a ligand-dependent transcriptional activation domain. This protein functions as a receptor for bile acids, and when bound to bile acids, regulates the expression of genes involved in bile acid synthesis and transport. Alternatively spliced transcript variants encoding different isoforms have been described for this gene. [provided by RefSeq, Aug 2011] (NCBI Entrez Gene Database, 9971)
Set type: gene perturbation
Association: gene-gene perturbation associations by differential expression of gene A following perturbation of gene B
Measurement: gene expression by RNA-seq

Increased expression (284):
GYPE, ACOT1, SPON2, SLITRK3, PRSS36, CRYBB2, KHDC3L, PHOSPHO1, LCN1, PXDC1, BAHCC1, CASS4, SLC31A2, PCDHA11, PANO1, TMEM86A, OR14A16, PGM5, ICAM5, FOXA2, GPRASP3, FRMPD2, SPATA31H1, ART4, TNFSF9,
SPINK6, SPINK4, MSC, TM4SF1, PTH2, SSTR1, UNC13C, CASP4, TBX18, OR10A6, NANOS3, PAX3, PEAR1, UCP1, AIFM3, PTGFR, UBE2U, LHX6, ROPN1L, CCDC87, KRTAP13-4, ANXA8, AMIGO3, ISLR2, MNX1,
NLRP3, TMEM88, AFM, PODNL1, ABCG5, PTGER2, FABP12, MYL3, S100A1, BRICD5, TAS2R10, TRPC5OS, CLEC14A, ETV7, GPRC5A, ZNF503, LOC107986837, TAF9B, SMLR1, TBC1D3L, PROC, FOXC2, GCSAM, UGT2B4, UGT2B7,
ATP4B, HTR3E, ABCA9, SPRR2A, SRGN, SIM1, CIMIP7, PNMA6F, CD8B2, H3C3, LY6L, UBE2L5, ITPRID1, SPACDR, KASH5, MINAR2, EPOP, GATA6, LTF, REG4, ACTL8, RS1, DNAI2, CYP26C1, FAM3D,
TBX22, SLC22A16, TLR6, TSSK4, ABCC2, RHOXF2, ZBTB16, WNT11, FOXD4L5, C7orf57, ATP2B3, CCR3, PIWIL1, MYOT, SCIMP, BHLHA9, AWAT1, SLC22A25, ESM1, LY86, C16orf78, ZNF365, TFAP2A, GFI1B, OCM,
ERICH4, OR56A4, NXNL1, LRTM2, DUSP26, ITGA8, KIF4B, PRTN3, TSPAN32, TP63, NIM1K, ZNF750, NT5DC4, PLA2G4D, CERS3, MUC7, CDHR5, TTC9B, RTBDN, MAB21L1, RNASE11, OLFML1, HUS1B, SLC6A17, C2CD4B,
CXCR2, KLK4, SPANXN4, AQP6, THBD, SERPINA5, ARR3, MUC16, PCDHGA4, CA5A, TGM1, POTEJ, C10orf105, PXT1, HPGDS, LAMB4, CLEC18A, FGF10, GPBAR1, COL22A1, CNGB1, SMPD3, EIF4E1B, PIK3R6, PHOX2A,
FITM1, TMPRSS15, TTC36, KCNA5, ADGRF5, WDFY4, C1orf105, ANKRD33, PLGLB2, CARNS1, NKX6-3, TYR, C11orf42, SOSTDC1, IBSP, SEL1L2, TBC1D21, GRHL1, PTAR1, TLL1, WBP2NL, DNAJB7, FNDC7, PZP, CAPN7,
PHF10, COX7A2L, PLCXD2, IL23A, DNAJC4, CHRNA4, SAMD3, CES3, KPNA6, SEC31B, FH, ANKRD10, WDR12, ZIK1, FRAT1, CCDC141, MPP3, AAR2, RHOB, USP30, RNF122, LIG3, BMP2, STARD9, ANTXR2,
GCN1, MCEE, LMNTD1, LOC112694756, RAB26, AGTR1, CST6, SLC38A8, ADAMTS18, MAPK15, C1QTNF6, NEMP2, KCNAB2, EIF4ENIF1, SNX14, FST, ZNF396, MRAP, BIK, GPR162, MYL7, C1QTNF7, PRKAA2, DNAAF2, TERB1,
TMEM147, SMYD2, COG4, NOSIP, ATRN, ABCB7, TIMM23B, TWF1, FBH1, F13A1, DBNDD1, PLXNC1, ECT2, HPS3, LETMD1, IRF2, CPNE7, SBF2, AKAP12, ACOT8, ARID5A, KCTD19, ARK2N, ATP5IF1, ZNF33B,
ZMYM1, TBC1D5, ASH1L, COG7, NKX1-2, RAB5A, ZNF839, PTBP2, MPDU1

Decreased expression (112):
HSPA4L, ZNF221, CSMD3, MFNG, CLDN18, CBLN1, CCDC14, PCSK1N, TBCB, NBPF8, OVGP1, FNDC9, ZNF541, NBPF10, LY6G5C, GPR171, LMO1, SPOCD1, LBP, COXFA4L2, KCNIP3, B3GNT9, ACTA1, ATP1A4, NWD2,
ACADS, C20orf203, H3C14, MYO15A, CXorf58, EFCAB12, DNAAF19, AGA-DT, PTPN22, KLK5, CAPN9, PMFBP1, ZCWPW2, KPNB1, CRTC2, ZNF780A, ZNF696, ATP2B2, TRIM66, PSMD12, FGF13, PDCD6IP, ZNF704, TRIM21, KCTD12,
NACAD, ELFN1, FSD2, AOAH, SPATA12, SLC22A4, KIFC2, TRAPPC4, MED31, PBK, SLC25A23, ACTR5, FBXO6, CLDN1, DACT3, ZNF816, WDR91, ARL9, TUG1, SLC4A7, EDEM2, PKD1L1, BMPER, XTBD1, SLIT2,
CCDC90B, DCDC1, PANK1, ING1, NDUFAF7, H2AC7, LRRC37B, PPP2R3C, SH3BP5, FSD1L, EMILIN3, CCDC172, TLE5, BBX, CUX2, ZNF214, DNA2, REEP4, TNFAIP6, PANK4, MAPK4, WARS1, SLC38A2, BAZ2A, TEFM,
KDF1, EMC8, CARF, TINAGL1, TMEM168, DUSP6, HMG20B, MAST3, MTFR1, NCOA4, RBM11, GAS2
